Organism: Homo sapiens
Source: Harmonizome dataset Tahoe Therapeutics Tahoe 100M Perturbation Atlas
Set type: drug perturbation
Association: gene-drug perturbation associations by differential expression of gene following drug perturbation
Measurement: gene expression by RNA-seq

Increased expression (100):
MYH9, AKAP12, FTH1, B2M, PTMA, EEF2, ADM, TMSB4X, ARHGAP21, KDM3A, HSP90AB1, NPM1, CALR, RPS3, FLNA, ATP13A3, PPP1R15A, COL4A1, CAVIN1, COL4A2, MMP1, TNS1, NUP58, HNRNPA1, HMGA2,
EIF1, ADAMTS6, RRBP1, SPTBN1, PRRC2C, CTSB, TMF1, COPA, SF3B1, LUC7L3, JARID2, NFE2L1, EXT1, EIF3A, FBN1, SFTPA2, SF3B2, RPL26, KCNMA1, CHD1, SMAD3, WDR43, HNRNPDL, HDLBP, RPL11,
BHLHE40, CD44, MT2A, ERRFI1, MYL6, GDI2, NAP1L1, SPAG9, RPL3, PMM2, AMPD3, DUSP10, HNRNPC, SAMD4A, MICAL2, EEF1A1, AFF3, HERC4, SRRM2, DIP2C, TMSB10, RACK1, LCORL, BRD2, RPS7,
PALM2AKAP2, ELP2, HLA-E, RPL35, SPAG5, WAC, COL6A1, ATF4, RPS12, RPL37A, ITGA5, SUPT5H, ENO2, P4HA2, TCEAL9, GFPT1, RAB13, TNIP1, FGFR1, RPS8, EIF4B, GOLGA4, YBX1, RPL23, CIB1

Decreased expression (100):
GAPDH, FN1, PABPC1, NALF1, COL1A2, PHLDA1, DCBLD2, FNDC3B, COL1A1, ERO1A, PKM, SOD2, NDRG1, SPARC, P4HB, SERPINE1, MYO10, PDIA3, UACA, CAV1, TGFBI, PRKG1, SLC38A2, SGIP1, EMP1,
HSP90AA1, POTEF, PFN1, ASPH, ACTG1, FTL, TPT1, INHBA, SCD, CXCL8, ROBO2, PTK2, CD99, CALD1, IER3, NFAT5, GREM1, RTN4, TIMP2, INSIG1, TFPI, ADAM9, DLG1, UBE2E2, GPHN,
AP3B1, ITGA2, PDE4D, PPIB, MED13L, TMEM263, DST, SNX9, NUCKS1, NAV1, ACTR2, JMJD1C, IKBIP, CAPZA1, OXR1, BMPR2, UFM1, P4HA1, PAPPA, S100A10, PITPNC1, VDAC1, TEAD1, PRR16, RPS5,
CDK6, STAT3, ABI3BP, MAML2, CYB5R3, OSMR, GPATCH2L, LIMS1, BCAS3, ADAMTS12, TMEM123, LDHA, HLA-A, MAP3K5, FGF5, RPS25, TIMP1, WASF2, ACSL3, UBC, PRSS23, INPP4B, HMGCS1, NRP1, TAPBP

Gene list: Osimertinib (mesylate)_hTERT-HPNE
Osimertinib (mesylate) perturbation in hTERT-HPNE cell line (Tahoe Therapeutics)
